Set: GSE142210 3 V 8 PANOBINOSTAT HUMAN
Species: Homo sapiens
Database: Enrichr library RummaGEO DrugPerturbations 2025
Study: GSE142210
Set type: genes differentially expressed after treatment with a drug or compound
Resource: https://rummageo.com/

Up-regulated or higher (1186):
DCT, THEMIS2, ATP1A3, PSD2, BLVRA, IDH3A, HEATR5A, RAB3B, NUCB2, SLC2A8, OASL, PDRG1, SPTLC2, PCDHAC1, S1PR3, YPEL2, CD274, RASSF2, EML6, NAA10, LRRFIP2, PEG10, PCBP3, PPFIBP2, MPV17L2,
C1orf198, GOLT1A, MAPRE2, PAG1, GRB10, WLS, SMIM10L2B, SLU7, APLP2, ARG2, ZSCAN16, SLC9A9, ERBB3, PEA15, TTBK2, CNNM3, TUBB2B, DAAM1, AKTIP, PPP2R2B, FOXO4, MTHFD2, EEIG2, LMTK2, IER3,
SYT1, FAM161A, AGFG2, TINAGL1, RHBDD2, IGSF8, RMC1, ATCAY, ALDH4A1, KDM7A, PKP2, CRISPLD2, BCL2L11, ASAH1, ENC1, EOLA2, CLU, BTN2A2, C7orf57, KLHL2, OSBP, TM7SF2, OSBP2, LRCH2, RNF114,
KATNB1, CHRM4, ITPR1, TMEM185A, RNF182, SOCS3, RASGRP2, SNPH, CORO1A, HES7, LRIG1, SEL1L, SPTY2D1, KCNA1, HOMER2, HID1, IER5, TENT4B, ABCG1, POLR1D, PIM2, LARGE1, GADD45B, CHSY3, OSGIN1,
TARS3, HECA, ACKR1, CPNE4, ACOT7, PLCXD2, DYRK3, TSPYL2, APEH, GALNT12, CEND1, SEMA6C, TSPAN9, NEUROG2, IFRD1, KIDINS220, RIC1, IL10RA, FGFR4, SNRNP48, USP2, TESK2, STX7, DHDDS, AGPAT4,
F2RL1, SLC35E4, JUP, CDON, SLC38A1, NOS1AP, YWHAG, LTA4H, C2CD2L, BUB1B-PAK6, BCL2, GCDH, SDCBP2, SLC17A7, SLC27A4, AKT3, SLC44A3, MFSD12, GOLGA8T, STX3, PLIN5, SRGAP2, GFPT2, ADAM22, SPSB3,
SCAMP5, CXCL14, BAIAP2, MAPT, CDKN1C, ASMTL, TNFSF9, CHST8, ARAP2, MACO1, C9orf72, ANGPTL4, SAMD5, UBALD2, CDC42EP3, ITM2C, SLC22A17, IRF8, ABTB2, PKIA, GFRA2, CLCN4, PELI3, CLASP1, PPM1E,
WSCD1, LMCD1, STAC, ULK4, DNAJB11, GADD45A, TRIM35, EPS8L2, PLAAT3, SFTPA2, TMEM184C, MAP9, SUN1, SPSB4, GALNT10, EHD1, SYT12, WDR7, ATP2A2, CYB5R1, NR4A2, ATP7B, ELOVL4, WIPI2, EGFL7,
SIRT2, CDR2, CCN2, DKK3, SLC39A14, LMOD1, CDKN2B, AGTPBP1, EIF4E3, TMEM255B, CDKL5, CADM4, GKAP1, TTLL7, SEPTIN6, TLL2, RGS9BP, NUDT7, PLEKHA7, TUBB2A, PLAUR, RHPN2, CPEB4, AMPH, ODR4,
CHST2, PRR20E, DOCK4, GDF11, SH2D3C, TSPAN13, SORL1, PRKCA, THSD1, SYNGR2, CCDC28A, LRATD2, GAREM1, JAM3, MAPRE3, IL17RD, CTTNBP2NL, RASD2, TSPAN33, CKMT1B, ZSWIM6, SELENOS, MAN1C1, CLEC2D, RALGPS1,
ERRFI1, SMIM34, SPIRE1, SGTB, HAGH, ULBP3, LRRC28, HSPA5, SHF, CHEK2, MAP1LC3B2, C1orf226, GPRC5A, NBEA, PDZD8, RGS10, KCNG1, OTULINL, ETS2, KCNH2, CRTAC1, FAM167A, KHK, ITGA1, GDF15,
ATP8A1, DAPK3, DEPTOR, SDSL, ABHD6, ATP6V1D, MAD2L2, ZMYND10, ANO10, UCHL1, EFEMP1, SPAG9, VAT1, ERC2, DHRS7B, ZCCHC17, MOXD1, BCAS4, SLC48A1, SEMA3F, NIBAN1, NPY1R, CSRNP1, CHAC1, EPB41L4B,
EYA2, SRGAP2B, SERINC2, CRELD2, FAM241B, ZFP92, EPS8, PDLIM3, SGK1, ALAS1, AARS1, CCDC112, SERPINE1, KDM1B, KIAA0319, BACH2, NPL, CA2, EEFSEC, IFI6, VLDLR, SLC17A5, GALNT18, PABPC1, EFNA3,
UNC5B, CCNYL1, PTGES, TMC6, ZNF28, EEF2, SRXN1, ARMH4, SEMA7A, TNFRSF10B, TNKS, SHISA7, SUCO, INSR, CHORDC1, PPP1R15A, PLA2G4A, MANF, METAP2, NIPAL1, KCNJ2, TRNP1, MICB, SATB1, PID1,
INIP, PAGE4, FAM107B, MTM1, ZSWIM5, MYORG, REPS2, BRMS1L, NIM1K, PTPN1, SNX29, LRRC8E, DUSP6, CASP9, CLTCL1, HMOX2, PMAIP1, CLTB, CYFIP2, VCL, SCN4B, MT2A, SECISBP2L, SELENOK, H1-0,
CARS1, CRY1, LRRC15, FBXO25, CFAP119, SEL1L3, VPS8, CYP2U1, ARRB2, SFRP1, SPANXN3, ERBB4, FOXO6, ZNF23, CFAP20, CXCL8, EXOC6B, ARHGEF4, RAET1G, TOR1B, CRLF1, CSRP1, ADPRM, ARHGAP29, SAP18,
MBNL2, TENT5B, DNAI3, NMNAT2, NGEF, GOLGA8O, TOR1AIP2, NOMO1, SLC38A3, SCG2, KIF5C, CHST1, FAM89A, OAT, PKNOX2, SLC35D4, FOS, RAB24, DNER, SCN3B, DUSP14, SDF2L1, KLHL25, CYP1A1, MYO6,
MOCS1, SMTNL2, SLC6A8, VWA5B2, RSU1, ATG101, SYP, WNT8B, TMOD1, ATF3, EIF2AK3, DMXL1, ZNF250, SIRAL2, SAMHD1, FTH1, POU3F1, WDR17, ACSL3, DOP1A, P4HA2, EFR3B, ZSCAN32, CA8, MKRN2,
MAFK, EPAS1, TRAF6, COTL1, CSGALNACT2, FBXO16, HYOU1, MAOA, NDST4, POLR1E, PTRH1, PDXP, PCK2, SDC4, GPAT4, ABLIM1, ATP6V0B, CPVL, ZNF354A, STUM, MYT1, SNAP25, PGM2L1, OTUD7A, HYCC1,
NTN1, WDR26, SNTA1, UCP2, CD200R1, CCSER2, NT5DC3, PMEL, EPB41L5, RAB3A, GIPC1, GLRB, RND3, PIGH, KLHL38, SCLT1, EMP1, VAT1L, SORBS1, CALY, NAPSA, HLA-E, RHEBL1, HSPA4L, RIMS3,
SMOX, MAP1LC3B, INPP5K, RHOB, VDAC2, PCDH9, MARCHF2, LRBA, CGREF1, KIZ, CD81, PLXNA4, WDR19, HAND1, LYPD6, SLC25A30, CCDC85A, AFTPH, SLC22A23, RPAIN, CHIC2, SEC11C, SETD3, CACNB4, HSPA1B,
PCYT1B, ETV3, TMEM38A, RGMB, ASRGL1, FKBP5, NEDD9, TMCC2, RCBTB1, PPM1J, ADRB2, PREB, DENND3, RNF122, GAN, TPPP, ATP6V1B2, SLC3A2, CDH2, CNNM2, PITHD1, PDIA4, FPR1, CCDC47, PPARGC1A,
PPP2R2C, PLAG1, TXNDC11, LRP2, STX6, MCAM, IL21R, FRYL, LARP1B, ACO1, PLEKHM3, ZNF761, KLF5, LARP6, MKNK1, KSR1, MARK3, PITPNC1, MAPK8IP1, EPHB6, ATP6V0A1, IFFO2, GLCE, ELOF1, DUSP5,
LIN37, HSP90AA1, SH3BP5, NCOA3, IGSF9, REEP2, GRB2, PNPLA8, PTTG1IP, PWWP3B, ST3GAL5, NIPAL3, SRD5A1, DOK7, EEF1A2, BAIAP3, MXD1, TXNL4B, GPC4, SESN2, MERTK, TPST2, DACT3, IL18, UBXN7,
TUBB4A, INPP5A, DHRS2, PDZD7, ABTB3, GPATCH11, DNAJC3, GMPR, STARD5, LOC102724023, CTNNBIP1, OSBPL3, USB1, NRCAM, JMY, CALR, DAGLB, TBC1D20, ATP1B2, CDPF1, REEP6, SLC7A2, MICU1, HDHD3, INPP4A,
IL1RAP, NIPAL4, LGALS12, EHD4, PLAT, NPPC, NCK2, NXPH4, RGS3, ASNS, FYN, SLCO4A1, PDPK1, RFPL4A, DDIT3, TEX2, MAP2K3, GCH1, AHCYL2, ALKBH5, CHCHD7, NOMO2, ABCA5, KHDRBS3, PRKAA2,
SBNO1, TUFT1, NQO2, LAMP1, ARL4C, BAG1, ACTG1, TSEN54, IRAK2, ARID5A, RPAP3, TXNDC16, ALS2, L2HGDH, LMTK3, EPHB3, SLC25A21, KLHL15, NXPH3, LONP1, CDKN2D, PCNX2, PSAT1, RPS6KA1, EIF4A3,
CKB, MAP2K1, C1orf50, PLEKHA8, DNAJB6, ARL4D, SH3BGRL2, TMEM182, RASSF10, H1-10, ARL13B, SUSD4, POTEF, CEBPA, SLC22A4, MOB2, STK32A, ZER1, TRIM36, DUSP12, DEDD2, MGAT4A, PARD3, SYT7, CCM2L,
ANKRD13A, ENPP2, PPP3CA, TPCN1, FXYD6-FXYD2, PLEKHH2, RB1CC1, RC3H1, RFX2, GRAMD1B, ASAP3, SLC25A4, LIPE, DISP2, PLEKHB2, PDE2A, PPP1R16B, SLC2A4, LZTS1, GPX3, ORMDL3, RNF20, STRBP, MAPKAPK2, EFL1,
ZXDC, STXBP1, TIMP3, MLEC, CREB5, CREB3L4, SUGT1, GATA4, ZNF701, HES6, SHISA2, DYM, TENT5C, SLC30A4, ISL2, ETV1, PCSK5, CDH23, DNAAF3, GOLGA7B, FGD4, HSPH1, C1orf52, FAM234B, SLC23A1,
ALG11, SYTL3, ZNF778, SPRY4, MCC, SMIM29, HSPA8, CCPG1, RTN2, NCEH1, ZFAND2A, UAP1, SSTR2, TECR, HPSE, PACC1, IPO13, FCHO1, ITGB3, EPHB1, HYKK, SYPL2, SND1, PRR5, RNF144B,
NOA1, TMEM59L, STIM2, NXF1, NUP98, PYGB, SLC12A2, KCNJ18, DENND4A, ATF4, FAM131B, GPT2, PDLIM5, KDSR, EFNB2, CRY2, RAI2, WWC1, REPS1, TMEM255A, KIAA0513, GMNC, EXOC8, LDLRAD3, SYN1,
PIP4K2A, ANKRD42, BBS9, NGF, P4HB, ZDHHC11B, UNC119, MYO5B, SERAC1, ZPLD1, TSPAN5, PINX1, OLFM2, BEND7, CAMK4, VIM, ETV5, CAMK2G, BTAF1, JAKMIP1, NOPCHAP1, AHCYL1, YKT6, INPP5F, MLF1,
KIF3C, GNS, PINK1, UNC13B, PLK3, TAB3, PHOSPHO1, TACR1, VEGFA, SYAP1, TOX4, ERN1, HSPA12A, GJB2, CYTH1, MAFF, DUSP4, TMEM41A, MFSD2A, MAN1A1, UBB, TGFBR3, MT1X, FSCN1, CYP4F22,
UBC, PPM1L, RCL1, HBEGF, ABHD3, NHERF1, PLCD1, ACAD8, DNAJC6, ATP6V0D1, TAF4B, SMOC1, TMOD2, ARL4A, MPP2, CHST11, NFE2L3, HAP1, RIPK2, TAOK3, HBA1, PLCH1, LILRA3, PNPLA2, CYLD,
CYTH3, TIAM1, MAX, HDAC11, PIK3AP1, NPC1, RALGAPA2, PTPRN, DYNLL2, DRC10, DNAJB1, AZIN2, AIF1L, SIAH2, PRKAG2, MARCHF4, WDPCP, NRGN, DIRAS1, TRIM11, KBTBD8, ELAPOR2, SLAIN1, BMERB1, KCNN3,
ZNF581, DISP1, PLCG2, ACTBL2, ROPN1L, LPCAT2, ALAD, CLN8, TRAPPC9, EZR, CSKMT, CCDC157, NKX3-1, CTR9, RCAN1, ELMO2, CARMIL2, TAC4, STC1, TRIM25, INAFM1, ARFGEF3, DOP1B, ZNF277, ZFP36,
FAM220A, CDK5R2, HABP4, PITPNA, HEBP1, CDIPT, OGDHL, AKAP12, COL5A3, ARK2N, PROC, SORT1, CPM, SLC25A10, SHPK, GCGR, MOSPD1, PRELID3A, STX11, ABHD2, SLC30A3, FLT1, ENO2, USP15, ELOVL3,
ACER2, PTHLH, LIFR, SLC60A1, CTC1, NEDD4L, ADAMTS16, PVR, DKK1, UBR3, SERPINI1, ERMP1, EDEM1, SLC25A44, SEPTIN4, CTNS, BCHE, PPP2R5B, PLPPR4, F11R, MICA, RIOK3, DIRAS3, ING1, UBASH3B,
CLPTM1, GPR155, ABCA3, STAC2, KCTD5, TMEM86A, ARHGAP26, BMP6, QSOX1, FHIP1B, HMOX1, STX1A, KRT18, ASB6, ATP2B1, PDGFRL, PTPRD, TMEM151B, DLGAP3, RBM38, CD24, CHGB, TMEM169, OXNAD1, MAN1A2,
SLC12A4, SERPINB8, A4GALT, SP6, PYGL, MMP1, AQP3, WNT6, MOB3B, LRRC75A, ABLIM2, NGFR, OSBPL6, PAIP2B, NANS, PLS1, LRRC1, PLEKHO2, KCTD17, OSBPL11, HECTD3, SLC4A8, LIPH, PCDH1, TUBB3,
CNNM4, STK17A, SLC1A4, NRXN2, MAP7, USP53, FAM219A, CALM1, PLCD3, RIMKLA, ZNF280A, GDPD5, SLC7A5, OLIG2, JAG1, SESN3, GARS1, OSBPL10, PI4K2A, SOD2, CTSV, LIN52, ZFP28, ITPRIP, OSBPL2,
EMX1, SPICE1, RASSF3, MCOLN1, LRRC8B, ALPK3, ASPHD2, DPYSL5, LRP6, CAMSAP3, PPY, GRAMD1C, ATP1B1, RND1, CRIP2, MT3, DNAJC1, OPTN, RTN3, RETSAT, ABAT, PPM1G, CGNL1, SYBU, SLC41A2,
CCDC3, KLF4, ACBD7, MSX2, PREX1, GABARAPL1, ZBTB7C, PHF1, TMEM205, GNG4, PPM1B, HSP90B1, RNF144A, HPCAL4, C3orf52, SLC39A6, RPS6KA2, SAMD14, RPRD1A, SLC31A2, VSIG2, WFS1, GMDS, AP3B2, IRS2,
DZANK1, VGLL3, GZF1, PRAF2, BCL6, MICAL2, LGMN, CABP7, TTC13, ADGRG1, LPCAT1, REEP1, PLPPR2, STARD8, UXS1, DCUN1D2, MYZAP, HERC5, EEF1D, PLA2G15, CA13, WDR47, RET, IGFBP2, SLC2A3,
CLCN5, ESYT2, TNFRSF9, JUN, BMAL1, TMEM198, GRK6, ENPP1, ZNF697, SLC1A5, PKIG, FAM131C, MXI1, ULBP2, NOSIP, EXT1, SERTAD2, FXR2, ADGRG5, TDRKH, ATP8B1, SLC8B1, TAPT1, CHRFAM7A, LMBR1,
CYRIA, SLC9A1, SH3PXD2B, MUC3B, CYSTM1, LRRC8C, TLCD3B, RELL2, RAB3IP, JAZF1, HERPUD1, LDAF1, NBEAL1, HSPA1A, NKD1, RANBP9, GMNN, FAM53C, TRIB3, MYO1D, WASF3, NT5E, CLCN3, NATD1, LETM2,
SLC45A4, TNFRSF21, SERPINE2, CEBPB, GCC1, KIF20B, SNCB, SLC27A1, PODXL, CLBA1, FERMT2

Down-regulated or lower (881):
APOBEC3C, TARS2, VPS25, VPS35L, FMN1, UBE2E3, PATJ, EPHA4, SRSF8, SERPINH1, NDC80, ORAI3, DDX39B, TM9SF4, CDH11, STAT6, GOLGA1, CLASP1, ITPKB, DNA2, TIMELESS, HFE, IQGAP2, LRTOMT, U2AF2,
DAZAP2, C1QTNF6, ARHGAP11A, ITGB8, NCSTN, EXOSC10, TNFRSF1A, PPWD1, IGF2BP3, SULT1A1, TUBB, DENND2B, PRR3, UBE2L3, ASPSCR1, PPP2R1A, TARBP2, DTX3L, CYP26B1, OTUB1, EHD2, KIF22, COA7, TIGD1, CASP1,
LZTS2, ANK3, TRIM21, CDC25B, USP5, SEMA4C, ALPK1, HMGB2, VIT, SOX12, MUTYH, PBDC1, PHETA2, CEP41, NRP1, MTX1, CLPX, MED11, DDX60, TMED1, PBX2, EEF1AKMT1, SPPL2A, CCDC71, LRFN4,
NPRL2, HOXD10, HNRNPM, TEAD2, CC2D2A, RBM23, DDX28, P2RX6, WNT5B, MGST2, AKAP6, SMARCE1, CCNA2, RNF150, GALNT11, SH2D4A, TCF12, JCAD, ZNF652, KEAP1, ARFGAP2, ZMYND11, GYPC, WDR6, CLMP,
TCF25, KCTD14, PREX2, HPS6, KCTD15, POGLUT3, L3MBTL2, HNRNPH3, PRDM6, RCC1L, CXCL12, SZRD1, RSAD1, RANBP1, ALX4, MROH2A, RCC1, DIO2, RTL8B, SP100, APOBEC3D, INTS3, RASL11A, MCPH1, CDK15,
LTBR, GLMP, NELFCD, MASP1, PABPN1, APH1A, LRRC41, CCN4, LIPT2, KANK1, RAB33B, ARFGEF1, BRD9, ATXN7L2, SLC25A13, ZBTB37, PCDHB13, PDE5A, ANGPTL2, BHLHE40, ALDH3B1, ERMAP, CYP27A1, IQCJ-SCHIP1, LDOC1,
QTRT2, TARBP1, DDX17, RBPMS, HOXC10, IFT81, VARS1, CYGB, NFE2L2, RBM5, SUPT16H, AKR1B10, ZFP91, RBMX, UBTF, WEE1, VPS54, CBX5, NASP, ERCC1, RABGGTA, RBMS3, RAB8A, CARD6, WDR45,
MTFP1, METTL1, SETDB1, MRPS18B, PHF14, GANC, BUB1B, CSNK1D, ZNF738, ST3GAL1, ZNF33B, TOP2B, SLC35E2B, PIP4K2B, TOE1, SPAG7, GIMAP2, USP25, VAMP5, SSH2, DENND6A, DCPS, IL27RA, SPON2, MPPED2,
RHOBTB1, ARID5B, EOGT, TAFAZZIN, TFDP1, QTGAL, ZBED1, KCNMA1, DAAM2, TMEM258, PLK1, TGOLN2, MED24, PPP1R14B, LEF1, KCNE4, HNRNPA2B1, SMARCB1, NR2F1, TXNRD2, HNRNPDL, GPANK1, DSE, CHMP4B, CDCP1,
UBAP2L, SLC12A8, PHF11, MEPCE, ADAMTS1, COG7, SLC47A2, RTL8A, SRSF4, WDR74, NFKBIA, SNAPC5, GBA1, ALDH3A1, TMEM129, HGSNAT, B4GALT2, TRIM5, PHF19, SEPHS1, FZD6, PYCARD, TMT1A, TRIP12, TGIF2,
MTA2, TK2, UBE2R2, ZCCHC3, RAB1B, TIMCC, SLC35B2, GLDN, PRC1, DTYMK, TUBGCP3, FAAP24, EIF2B5, NAIF1, TLCD3A, HS6ST3, TRAF3IP2, SLC35D1, KAT2A, SET, FAM216A, THUMPD2, FUZ, LMNB1, PITX1,
SMAD3, RBMS1, NME6, AAAS, PGLS, FDPS, DNAH5, ZNF521, ZFX, FOXL2NB, ZNF395, TP53BP1, BTN3A2, DNAJC22, ALKBH4, CYB561, TMEM138, PLAAT4, IFI44L, MVP, PPP1R11, B9D2, PYM1, PICK1, TADA3,
MCM9, NPAS3, APOBEC3G, STK36, UFC1, DUS3L, OLFML2B, PCBP1, GSDMD, IFI35, COQ9, GOSR1, TNFSF12, ZFY, HNRNPF, MRPS26, TGFB1, HDGF, PRKAR1B, UNC50, TBX3, DAXX, ECPAS, HMGB3, ZNF383,
HNRNPD, SLC9A3, DTD1, MLKL, THTPA, CHTOP, CD2BP2, RBFOX2, RNF220, HMG20A, RARRES1, LHX8, RARG, SUMO2, GTF2I, ARMC6, STRA6, RPP25L, ANXA8L1, NT5C, ICA1L, ZNF655, TLK2, DNAJB12, TPM4,
WNT5A, PAQR7, EIF2AK4, PBLD, RPRD2, PLEKHA2, FZD1, ATIC, PCDHB9, ADAMTS9, MCRS1, PTPRA, DCAKD, FOXF2, UGT1A9, CDK4, PUF60, UBXN6, TGFB1I1, SEMA6D, SOAT2, TEF, CEP192, ROM1, ZBTB12,
ALYREF, RCC2, SUSD1, PTPN18, PHF2, FANCD2, MEX3A, HNRNPA0, TAPBP, LOXL1, NUP153, ARMC5, BTN3A3, ZBTB38, KIF11, POLE2, ITPA, DCAF5, ANKRD44, CDC42EP4, TBX15, CAPN1, ADNP, SRSF7, CTDSP1,
HSD3B7, TSKU, TREX1, NNT, AMPD3, NUBP2, IPO9, LARP7, HNRNPUL1, ID3, C1orf216, PPIF, SENP1, AOPEP, ZNF428, NNMT, DPP3, ERAP2, KIF2C, TCF7L2, PSMB9, MAGED1, DAND5, KLHL42, ZEB2,
PTPRJ, SRMS, PANX2, TFPI, NEK6, AKR1B15, ZBTB1, UBE2Z, PFN1, SRSF1, STX4, IGFBP4, C11orf68, SRSF10, DCAF8, TBXAS1, ZNF76, WDR18, ALDH5A1, SERPINA2, TRMT2B, NHLRC3, MSL1, BCLAF1, SMARCD2,
VGLL4, NLRX1, DIS3L, LIMD2, IFRD2, SRSF5, DTX3, CDCA7, UXT, SCAF8, SLC25A37, CZIB, IGFBP5, TRIB2, SNX9, ELAC2, TYMS, DLX1, UBP1, PEMT, TOP2A, ZBTB14, IL1R1, HNRNPA3, PAN3,
XPO4, BRIX1, PARP4, MLLT11, SPART, ARSD, RAD23A, NFKB1, BRIP1, GTF2IRD2B, LYPD6B, LARS2, MX2, TMEM185B, FBXO4, PCDHGA6, SLCO2B1, SMARCA1, CTDNEP1, ZFP64, E2F3, PATZ1, SEMA5A, EPC1, ITGA8,
CCL2, PARP16, NUP107, HMGN2, GYG2, FBXO5, PTPRK, SRPRA, FHIP2A, TPX2, APOL6, DMAC1, RBL2, DRC8, NOL3, CDC20, POLDIP3, OSBPL1A, NADK, KIAA0232, NR1H3, AKT2, CDH6, ANGPT1, DLGAP5,
ZNF644, SLC25A15, FAM111A, INTS6, EWSR1, TMLHE, PRMT2, SNRPD2, VPS36, TP53, MAZ, TACO1, ZNF518A, PPP1R8, DEMA1, GALE, SF3B3, TSTD2, AMER1, ACVRL1, PDS5A, TMCO4, EYA1, CHRAC1, IDH3G,
MCM7, RNASE3, MRPL23, PHF23, TOR3A, SLC2A10, ATF5, TIAL1, ANP32A, KIF20A, PTPN9, SMYD5, ANXA11, CTSO, NUCKS1, CKAP4, SPG11, C1RL, U2AF1, MPDU1, MRM1, SALL1, FUBP1, TRIP13, CLN3,
WDR13, AKT1S1, GTF3C2, HJURP, SFMBT1, RBM4B, IKZF4, NOP16, ARHGEF25, TP53I3, SETMAR, TIMM21, TOMM6, KAT5, STAT5B, HEATR3, ADAMTS5, TASOR, CNRIP1, APOBEC3B, STAP2, UBA7, RARB, UTP20, NDUFS2,
STING1, PSMB10, RBM39, TMEM80, UBQLN2, SIRT5, PMF1-BGLAP, MTBP, HNRNPR, WDR33, KPTN, FMC1-LUC7L2, BCL3, N4BP2, LRRN2, TNFRSF11B, IMMT, SPIN2B, SHISA5, SRC, CCDC28B, FOXF1, ZBED5, DDX5, PYGO2,
DDX23, PDS5B, CTCF, COMMD4, IFNGR2, PEX14, INKA2, ARSJ, KIF4A, KIF26B, POLD3, APEX2, USP13, C8orf82, BUD13, SYNDIG1, CDCA8, GPR183, ZWINT, COL1A2, DNAJC14, EMP3, DHX35, MGAT4B, CXXC5,
TRPC3, NDUFAF8, PTGFRN, GTSE1, ACSL5, CNTNAP3, UBE2C, EEF2K, CBLN2, URGCP, ZNF362, DNAJC11, ENG, NDUFB2, TRMT10A, FOXA1, ITPRIPL2, CDCA3, FZD7, VPS52, MRPS21, CDCA4, SMOX, COLEC12, H3C7,
CDK5RAP2, MUSK, ILF3, HNRNPU, GBE1, LPAR1, OAS2, FLRT2, AKAP8, TPM1, IFI16, EHBP1, IFITM2, AFG1L, KLF9, DARS2, ZBTB2, SLC12A7, TRIM16, PIGW, PCDH18, CHST14, AIFM2, FLOT2, BMP5,
NDUFC1, ZNF254, NAGLU, FOSL2, NFATC4, CMTM3, DYRK1A, ZMYM3, DIAPH2, CPSF7, TAF6L, PCGF3, CUL1, STAG2, PGAP3, PMEPA1, BTN3A1, PARP14, NSMAF, PLEKHO1, MTMR4, PEX10, KRIT1, CASP4, CP,
AREG, GEMIN4, SAMD11, TXNDC15, SHPRH, LUC7L2, MRTO4, RIN2, VEGFC, IPO8, TYW3, GEN1, RAD51D, APOL3, F2R, PCDHB16, MLC1, OXLD1, TMPO, BCAR3, INTS14, TLK1, RUNX2, TRIM22, CTDSP2,
ARHGAP31, KIFC1, B3GNT9, ITGA4, FRMD4B, TMPRSS4, IRF2, TMEM132B, SMARCC1, ZNF33A, BRD8, SLC16A6, KDM3B, JRK, TMEM52B, ADGRG2, IVNS1ABP, TRIP6, EYA4, NRDE2, P3H4, USF1, MEIS2, FOXL2, PTGR3,
NIF3L1, FAM20C, SMARCAL1, POMGNT1, PSME3IP1, NDST1, SAMD9L, PGAP2, NMT1, THOC6, MTMR1, TLE5, DDX39A, MAT2A, UTY, TXN2, EARS2, MORN4, ZNF747, GBP4, MTHFD1, ADRA1D, DRAM1, THRB, HPS4,
NRSN2, VEGFB, PSMB8, PRP4K, FN3K, ATOH8, TRAF1, GPSM3, TYSND1, NAT10, STK11IP, PCDHB14, TFAP4, SLC2A4RG, SMARCD1, HSBP1L1, HNRNPL, DGLUCY, HRNR, LANCL2, PARP9, MARVELD1, TIA1, KIF23, SEPTIN8,
AP5S1, GATD3, FANCL, RCCD1, ARAF, SNCAIP, NYAP2, KIF15, SUV39H1, NPTX1, ZNF689, GBP1, NME4, MGST1, NUP155, MTLN, AURKA, NUP85, HIGD2A, ZNF746, GINS3, SYDE1, HECTD1, ANP32B, TUG1,
RRM1, USP24, ALDH16A1, SENP6, ZFYVE19, KLF7, LYPLA2, PIGO, BANF1, CLPP, MYD88, CARD16, NINJ1, TOMM40L, SCRN1, FADS2, USP22, UNG, SLC61A1, YAP1, TRIM65, SYNCRIP, SCD, SH3TC2, FAM20B,
ETS1, PLK4, CNDP2, PBRM1, C17orf75, JADE2
